Organism: Homo sapiens
Source: Harmonizome dataset Tahoe Therapeutics Tahoe 100M Perturbation Atlas
Set type: drug perturbation
Association: gene-drug perturbation associations by differential expression of gene following drug perturbation
Measurement: gene expression by RNA-seq

Increased expression (100):
SPARC, PODXL, NAV1, GAPDH, POTEF, MAP1B, CD44, ITGA5, BHLHE40, FTH1, SEPTIN9, TRIO, SLC39A11, C1D, LENG8, L1CAM, ITGA3, NCOR2, HSP90AA1, DCBLD2, TIMP2, HLA-B, ABL2, PLD3, PFN1,
MYADM, ZMIZ1, LOC112694756, RTN4, FLNA, SLC6A6, SMC4, YWHAQ, PALM2AKAP2, SHB, SOX9, AGRN, MSN, FOSL1, RPL28, FSTL1, MYOF, ITPR3, DCLK2, RNF213, RPS2, LAMA5, PIEZO1, HDAC9, NHS,
PPDPF, COL6A2, MIDEAS, SRRM2, B2M, MKI67, VEGFA, IFITM3, ADAR, NFE2L1, GSE1, CYB5R3, CCDC88A, SLC22A23, LHFPL6, RPS6, LRRFIP1, RUNX1, P4HB, MNT, ADNP, NOTCH2, ADM, FNDC3B, LGALS3BP,
IFIT2, MB21D2, BNIP3, ZNF292, ANKRD11, SLC7A5, NUPR1, SHC1, VCL, DIAPH3, GLIS3, PLXNA3, NUCB2, HLA-A, POLR2A, TUBB4B, PML, HILPDA, KPNA4, PRRC2A, AXL, TAPBP, FOSL2, HELZ2, MYH9

Decreased expression (100):
HSPA5, TMSB10, VIM, AHNAK, COL3A1, UBC, AKAP12, ADAMTS6, PTMA, FBN1, CANX, SOD2, SCD, CALR, COL5A2, HSP90B1, LMNA, MARCKS, P4HA2, ZBTB20, SERPINE2, COL1A2, IGFBP3, RPS27A, LOXL2,
TMSB4X, KDM3A, TPM4, PKM, HLA-E, AKT3, CALM1, CTNNA1, ZEB1, COL8A1, S100A6, NAP1L1, OGA, CALM2, AUTS2, SLC5A3, SLC25A37, JAZF1, EXT1, FRMD5, TNKS, CCND1, SPTBN1, RRBP1, KCNMA1,
MARCHF6, GPC6, HDLBP, HSP90AB1, HNRNPU, CHD9, TM4SF1, SERPINE1, ANKIB1, AHNAK2, DHRSX, SH3KBP1, RBMS3, FRMD4A, ARL15, SUCNR1, PGK1, GLG1, ACBD3, DKK3, SAMD9, SP100, DSG2, SRPK2, THBS2,
GFPT1, SLC25A36, BIRC6, ANKRD10, ABI3BP, PDIA4, ENO1, ZC3H11A, ITGB1, USP34, SLFN5, TPST1, PJA2, GNS, ARHGEF10, VPS13C, TAF15, NAV2, ASH1L, CLTC, NCOA3, SEMA5A, CEP170, ARL6IP1, PARD3

Gene set: Esmolol (hydrochloride)_A-172
Esmolol (hydrochloride) perturbation in A-172 cell line (Tahoe Therapeutics)
